CDK6
Homo sapiens, Harmonizome dataset CM4AI KOLF21J CRISPRi Gene Perturbation Atlas

cyclin-dependent kinase 6. The protein encoded by this gene is a member of the cyclin-dependent protein kinase (CDK) family. CDK family members are highly similar to the gene products of Saccharomyces cerevisiae cdc28, and Schizosaccharomyces pombe cdc2, and are known to be important regulators of cell cycle progression. This kinase is a catalytic subunit of the protein kinase complex that is important for cell cycle G1 phase progression and G1/S transition. The activity of this kinase first appears in mid-G1 phase, which is controlled by the regulatory subunits including D-type cyclins and members of INK4 family of CDK inhibitors. This kinase, as well as CDK4, has been shown to phosphorylate, and thus regulate the activity of, tumor suppressor protein Rb. Expression of this gene is up-regulated in some types of cancer. Multiple alternatively spliced variants, encoding the same protein, have been identified. [provided by RefSeq, Nov 2009] (NCBI Entrez Gene Database, 1021)

Set type: gene perturbation
Association: gene-gene perturbation associations by differential expression of gene A following perturbation of gene B
Measurement: gene expression by RNA-seq

Increased expression (251):
FOSB, TMEM176B, CFAP157, SH3TC1, ZNF541, CELF3, NRSN1, ERAP2, NAIF1, SLC2A5, DHRS9, TNFRSF13B, GRP, CTRC, PF4V1, RGR, PLGLB2, TUBA3D, TEX101, CIMAP1D, OR2A25, ACP7, PLCD4, FADS6, MINDY4B,
CHADL, VTN, FGD2, LY86, FABP9, PRB1, FABP2, GPR4, PLVAP, SRPX2, TMPRSS11F, TMPRSS11B, IL4I1, TREM2, CHRND, GJB1, ARHGAP30, TUBB1, RDH14, NEU4, GABRA4, DIRAS2, DEFB106B, HAS1, NCKAP1L,
SOX18, TMEM151A, KNG1, IGFL2, GNLY, HEATR9, SPAM1, TMEM176A, AKR1C2, MGAM2, NDST4, RAB18, GNAT3, OR9H1, ROPN1L, AVPR1A, SOHLH1, CXCL13, C20orf202, APOBEC3A, TMPRSS3, MYPN, GC, SELL, SELP,
H2BC1, DERPC, EPCIP, CIMIP7, PRR20G, TBC1D3I, LINC02268, H2BK1, SERTM2, IHO1, GARIN6, SPATA46, CLEC6A, HNF1A, LTA, MEOX1, ANXA13, ANXA10, DAO, AMBP, CHRD, NXPE4, CFAP97D1, TMEM229A, OR2A1,
CBLN3, NR1I3, OVOL3, DLK2, GDF9, PABPC1L2B, FGFBP2, C7, SAA1, C7orf57, GSC, NPFF, BHLHA9, CLTA, LCN15, VTCN1, NIM1K, EDN2, SUPT20HL1, EHF, ADGRA1, GRK1, BTNL2, NOX1, WFDC6,
CABP7, C10orf120, LST1, CARNS1, C5AR2, STMND1, OR13A1, MCTP2, TSPAN32, SMIM22, CLEC7A, SULT2A1, TRADD, GLRB, AGAP2, SIGLEC11, SIGLEC15, LY9, TRIM7, KCNA7, NPY2R, GOLGA8J, ACKR2, SIRPG, AMHR2,
MAB21L2, TRIM50, URAD, WNT7A, VWA3B, SLC22A24, PROK1, C20orf144, GOLGA8T, LILRA2, TEX36, GAD2, TTC36, PPP1R3G, SSX3, LHX1, SGCG, FGF5, ANGPTL3, RP1, GCSAML, C5orf46, CYP4B1, FGF7, IL23R,
ITIH2, CLEC14A, IL2RA, UBA7, MOGAT2, TRIM42, ANKRD30B, PNOC, ANKRD2, GRIFIN, OR5V1, NPIPA8, RFX6, KLHDC10, PSPN, WNT5A, PIK3C2G, VWF, CLPSL1, SCT, MKKS, TCOF1, FAH, PRPF39, CCDC144A,
FMN2, STARD5, ATP13A2, TRIP6, SULT1C2, FNTB, EXOSC10, CDK6, TMPRSS6, PRKRIP1, CCDC102A, PIM2, SGPP2, TBC1D15, NBEA, ZNF432, MOS, NMT2, SCN8A, IRF2BPL, ALKBH3, TSPAN10, PPP1R14C, FAM161B, LRGUK,
CATSPER2, PLEKHH1, ANKMY1, MED28, REPS2, CYB561A3, SLTM, KARS1, IP6K3, ACAD10, SMAD7, ARL3, ACP5, STEEP1, ATP5MG, SARAF, PIM3, DPY19L1, SF3B2, DPM3, KANK4, SYNJ2, CD9, ADCY2, EEF1AKMT1,
GABBR2

Decreased expression (90):
COL11A2, ADAM11, NALCN, CISH, ADAMTS15, PSD3, TAL2, GCKR, ATP1A4, FNBP1L, FNDC1, DCST2, TRAF3IP3, NDUFAF3, CD8A, MUC1, LHFPL7, CFAP299, DEPP1, RBIS, GOT2, GPR37L1, ADCY4, PTGDR, SHC4,
HLA-G, PRR4, FBXO2, NDUFAB1, C1QTNF7, MYH10, ARHGAP8, RPL7, DCAKD, PKD1L1, PLA2G4B, TMC7, PLLP, ABHD12, UBE2Z, SKA1, TMEM87A, TASP1, THBS4, CKAP4, PDE10A, RNF208, RGPD5, EXD1, NUTM2G,
ZNF524, OTOA, GCNT2, PLXNB2, BECN1, DNAH12, RARS1, INCA1, CEP104, LOC728743, MDK, TEKT3, RNF7, TRMT11, EPAS1, KLHL17, CIART, RICTOR, GPHN, SLC5A6, LGALS7B, L1CAM, CHST3, STOML2, UBTD2,
ICOSLG, CDCA4, IFT81, SHCBP1, NDUFB2, KIF1B, CASTOR2, PLA2G4C, SEC61A1, PDCD11, ERGIC3, TNFRSF10D, DGCR2, DCLK2, PPP1R3F
